Organism: Homo sapiens
Source: Harmonizome dataset Carcinogenome Chemical Perturbation Carcinogenicity Signatures
Set type: small molecule perturbation
Association: gene-small molecule perturbation associations by differential expression of gene following small molecule perturbation
Measurement: gene expression by L1000 assay

Increased expression (234):
HERC6, MYLK, P4HTM, E2F2, C2CD2, CHMP6, CCL2, LYN, ST3GAL5, RPL39L, MSRA, EGF, NR3C1, INPP4B, PNKP, MAP7, ABCC5, ADRB2, CIAO3, AMDHD2, H2BC21, GSTZ1, NOTCH1, CXCL2, KLHL21,
CARMIL1, PLS1, HDGFL3, PRAF2, MOK, SNAP25, CXCR4, CHN1, EPHA3, GATA3, ABHD6, PPARG, KCNK1, KDM5A, IKBKE, DENND2D, VGLL4, PEX11A, NOSIP, PID1, MICALL1, GSTM5, ABCB1, TBP, ZNF528,
TBXA2R, BPHL, NINJ1, DMTF1, EDA2R, ZFP36, FBXO5, AGRP, RASL10A, CT55, TMEM47, SLC52A1, FAM169A, SLC30A3, FZD7, GRM2, GPR63, PSMB8, TBX3, KCNJ10, EDDM3A, NDP, SLC75A1, CRHBP, ADAM7,
PRKAB2, SEC22A, ZNF236, LSR, TPD52L1, DEFB126, EDNRA, PHLPP1, GALR3, TRIM5, PF4V1, SLC17A7, PDE5A, TESMIN, SLCO1C1, FHL5, ETAA1, H2AC19, SOCS2, GNGT2, ZNF589, PCDHB11, ZNF552, NAALADL1, PDK3,
DGKG, CRYBB1, ZIM2, P2RY4, WDR4, AGPAT5, FAM204A, KCNAB3, MGAM, LGI2, KCND1, PHEX, FRK, BRS3, SKA1, CTPS2, GRWD1, STIMATE, TCTN2, MCF2, EDDM3B, CHRNA2, RLBP1, PRRG3, SORL1,
IKZF2, PKN1, B4GALT6, CCNF, ADAMTS12, TAC3, ZNF215, EPHB1, MAPK10, PPP4R3B, BMP2, DCHS2, GPX5, YAF2, SLC30A5, ALX4, HNF4G, KCNN3, TMEM101, MRPL30, LUC7L, TRIM49B, SOCS6, ELSPBP1, ATP10D,
TMEM242, IFIT1, OR10C1, OR1D4, KCNC1, MRM1, DYNLT3, PPP4R4, FFAR2, HCN4, SERPINI1, UGT2B17, MSTN, CDH9, AVPR1B, KCNV1, KCNJ6, NUDT19, TENT5A, TOX3, UNC5C, PFDN6, MERTK, PSG2, RORB,
COX11, PAX7, SNCB, H2AB2, TEC, IMPACT, AQP4, BBS7, ITGA1, PCDHGA10, HKDC1, S100G, MAGEB4, KLF15, DRP2, ZFP91, LHFPL2, SMIM8, CD80, CD300A, PTCD2, USP22, CACNB2, CEND1, CD244,
SLC22A3, FGF1, DKK2, PPCDC, MYBL2, SGMS1, HEYL, CNGA1, SLC16A4, IFT74, GOLGA6B, MAGEA11, ADAM18, FAM120C, ANGPT1, BCO1, LUZP2, RXRG, RBMS3, IRGC, GCM1, EPB41L5, GMEB1, SCUBE2, POU3F4,
CHRNB3, INPP5D, IL13RA2, RCC1, ADPRH, PRDM16, GCNT2, RASGRP3, RIN2

Decreased expression (84):
- LDHD (lactate dehydrogenase D)
- C2CD5 (C2 calcium dependent domain containing 5)
- MRPS2 (mitochondrial ribosomal protein S2)
- ZDHHC6 (zDHHC palmitoyltransferase 6)
- POLR2I (RNA polymerase II subunit I)
- VAT1 (vesicle amine transport 1)
- HSD17B11 (hydroxysteroid 17-beta dehydrogenase 11)
- FABP5 (fatty acid binding protein 5)
- DNAJA3 (DnaJ heat shock protein family (Hsp40) member A3)
- LAP3 (leucine aminopeptidase 3)
- CNDP2 (carnosine dipeptidase 2)
- DUSP6 (dual specificity phosphatase 6)
- FIS1 (fission, mitochondrial 1)
- ST6GALNAC2 (ST6 N-acetylgalactosaminide alpha-2,6-sialyltransferase 2)
- COG7 (component of oligomeric golgi complex 7)
- CDC20 (cell division cycle 20)
- NT5DC2 (5'-nucleotidase domain containing 2)
- TUBB6 (tubulin beta 6 class V)
- KDM3A (lysine demethylase 3A)
- THAP11 (THAP domain containing 11)
- ITFG1 (integrin alpha FG-GAP repeat containing 1)
- CHMP4B (charged multivesicular body protein 4B)
- PPP2R5E (protein phosphatase 2 regulatory subunit B'epsilon)
- MAPK13 (mitogen-activated protein kinase 13)
- TARBP1 (tRNA guanosine 2 -O-methyltransferase TARBP1)
- FBXL12 (F-box and leucine rich repeat protein 12)
- DCTD (dCMP deaminase)
- NCK1 (NCK adaptor protein 1)
- ATP6V1D (ATPase H+ transporting V1 subunit D)
- TRAPPC3 (trafficking protein particle complex subunit 3)
- ITGB1BP1 (integrin subunit beta 1 binding protein 1)
- TLCD3A (TLC domain containing 3A)
- IDH1 (isocitrate dehydrogenase (NADP(+)) 1)
- IARS2 (isoleucyl-tRNA synthetase 2, mitochondrial)
- NGRN (neugrin, neurite outgrowth associated)
- CASP7 (caspase 7)
- YME1L1 (YME1 like 1 ATPase)
- ACAA1 (acetyl-CoA acyltransferase 1)
- CPSF4 (cleavage and polyadenylation specific factor 4)
- TCFL5 (transcription factor like 5)
- HMGCS1 (3-hydroxy-3-methylglutaryl-CoA synthase 1)
- GNAS (GNAS complex locus)
- TES (testin LIM domain protein)
- ITGAE (integrin subunit alpha E)
- IFRD2 (interferon related developmental regulator 2)
- HYOU1 (hypoxia up-regulated 1)
- CEP170B (centrosomal protein 170B)
- ACP5 (acid phosphatase 5, tartrate resistant)
- CCNB2 (cyclin B2)
- TMEM109 (transmembrane protein 109)
- B4GALT2 (beta-1,4-galactosyltransferase 2)
- PMS2 (PMS1 homolog 2, mismatch repair system component)
- ETHE1 (ETHE1 persulfide dioxygenase)
- SPATS2 (spermatogenesis associated serine rich 2)
- NAGPA (N-acetylglucosamine-1-phosphodiester alpha-N-acetylglucosaminidase)
- HMG20B (high mobility group 20B)
- CRK (CRK proto-oncogene, adaptor protein)
- ADIPOR1 (adiponectin receptor 1)
- UBE3C (ubiquitin protein ligase E3C)
- TEAD3 (TEA domain transcription factor 3)
- RNF187 (ring finger protein 187)
- TRIB2 (tribbles pseudokinase 2)
- GNB2 (G protein subunit beta 2)
- TTC19 (tetratricopeptide repeat domain 19)
- UBB (ubiquitin B)
- IFT52 (intraflagellar transport 52)
- CFAP20 (cilia and flagella associated protein 20)
- PKIG (cAMP-dependent protein kinase inhibitor gamma)
- PCNA (proliferating cell nuclear antigen)
- CTDNEP1 (CTD nuclear envelope phosphatase 1)
- HECTD3 (HECT domain E3 ubiquitin protein ligase 3)
- IL10RB (interleukin 10 receptor subunit beta)
- MTHFD1 (methylenetetrahydrofolate dehydrogenase, cyclohydrolase and formyltetrahydrofolate synthetase 1)
- MRPS15 (mitochondrial ribosomal protein S15)
- POGLUT1 (protein O-glucosyltransferase 1)
- RANBP10 (RAN binding protein 10)
- EPHB4 (EPH receptor B4)
- TLE1 (TLE family member 1, transcriptional corepressor)
- ZNF74 (zinc finger protein 74)
- COL8A2 (collagen type VIII alpha 2 chain)
- STAT1 (signal transducer and activator of transcription 1)
- TTI1 (TELO2 interacting protein 1)
- FLCN (folliculin)
- VTI1B (vesicle transport through interaction with t-SNAREs 1B)

Set: CRCGN014_HEPG2_24H:F08
UnTrt perturbation at 24 h in HEPG2 (Carcinogenome)
